CPC010 VCAP 6H-BRD-K41845021-10.0
Homo sapiens, Enrichr library LINCS L1000 Chem Pert

Set type: genes differentially expressed after treatment with a drug or compound
Resource: https://clue.io/

Up-regulated or higher (35):
- ABL1 (ABL proto-oncogene 1, non-receptor tyrosine kinase)
- ADH5 (alcohol dehydrogenase 5 (class III), chi polypeptide)
- ARHGAP28 (Rho GTPase activating protein 28)
- BATF (basic leucine zipper ATF-like transcription factor)
- BTBD2 (BTB domain containing 2)
- CA12 (carbonic anhydrase 12)
- CBFA2T2 (CBFA2/RUNX1 partner transcriptional co-repressor 2)
- CDHR1 (cadherin related family member 1)
- CHRDL1 (chordin like 1)
- DSG2 (desmoglein 2)
- FRMPD1 (FERM and PDZ domain containing 1)
- GNB5 (G protein subunit beta 5)
- GRM5 (glutamate metabotropic receptor 5)
- HTR2C (5-hydroxytryptamine receptor 2C)
- ID4 (inhibitor of DNA binding 4)
- IL22RA1 (interleukin 22 receptor subunit alpha 1)
- LSM14A (LSM14A mRNA processing body assembly factor)
- MNAT1 (MNAT1 component of CDK activating kinase)
- NAXD (NAD(P)HX dehydratase)
- NOTCH1 (notch receptor 1)
- NPM1 (nucleophosmin 1)
- PHC1 (polyhomeotic homolog 1)
- POLR1HASP (POLR1H antisense, pseudogene)
- RBM15B (RNA binding motif protein 15B)
- STX1A (syntaxin 1A)
- TRIM13 (tripartite motif containing 13)
- ZNF839 (zinc finger protein 839)
- ZNF84 (zinc finger protein 84)
- ZNF93 (zinc finger protein 93)
- ZNHIT1 (zinc finger HIT-type containing 1)
- ZP2 (zona pellucida glycoprotein 2)
- ZPBP (zona pellucida binding protein)
- ZRSR2 (zinc finger CCCH-type, RNA binding motif and serine/arginine rich 2)
- ZSCAN12 (zinc finger and SCAN domain containing 12)
- ZSCAN16 (zinc finger and SCAN domain containing 16)

Down-regulated or lower (6):
BAZ2A EPS8 FAM234B HADHB MIF WASHC3
